# PTK7 KD human GSE50138 sample 701

Organism: Homo sapiens
Source: Enrichr library Gene Perturbations from GEO
Set type: genes differentially expressed after knockdown, knockout, mutation or overexpression of the named gene
Resource: http://www.ncbi.nlm.nih.gov/geo/

Up-regulated or higher (314):
ZNF596, SLC2A3, CRY1, ZNF30, GPX3, NR1D2, HDAC9, SEMA7A, CREBRF, PEAR1, ADAM32, LOC646903, TMEFF2, GNPDA2, ERAP2, NEK7, SLC10A7, CTSK, DDIT3, ARID5B, ATP1B1, BMP4, VXN, MPP4, SLC46A3,
TMEM71, GADD45A, ZMIZ1, TMEM31, KITLG, ZNF404, PLA2G12A, ANKRD18DP, AJUBA, PTEN, CEP97, RPL34-DT, PFKFB3, LAMB3, SLIT2, PTPRJ, MLLT11, ADHFE1, FRS2, SLCO1B3, ZFP30, LSMEM1, CLCN5, FLCN, NLRP3,
SERPINI1, DYRK4, IL6R, XRCC4, BCL2L1, CABLES1, DAXX, ZNF708, TGFB2, NTN4, ELOVL4, VEGFD, H2BC14, SLC2A1, GPRC5B, TBL1XR1, LOC100420587, ST8SIA6, ZNF43, SPIN4, LOC100134317, GPSM2, ZNF699, KLRA1P, ZNF804A,
KBTBD8, PDIK1L, CCNA1, KAT2B, C9orf72, GDF15, LOC389834, PLAC8, ATOSA, SNORD38B, GLT8D2, POLR1F, DNAJB2, TRIM16, APLP1, HEY2, TIPE1, APOLD1, GCNA, MCAM, ZNF714, USP53, SOAT1, NBPF22P, P3H2,
SFXN5, PTPN21, NLRP1, ZNF781, ATL1, TMEM40, TRMT10A, SETD7, ACBD7, LARS2, COQ8B, FLVCR2, ZNF17, LOC344967, SERPINB7, PRDX4, FAM151B, EMP1, ZNF285, CMIP, SLC10A5, PTENP1, ABCB6, ANKRD13A, ZNF799,
THBS1, OSGIN1, EAF1, ADM, CCDC134, ASRGL1, SLC4A8, HAUS6, ANKRD1, DYNC1I1, DBF4B, CNTN1, EFR3B, SKP2, APRG1, RIT1, GEM, UTP3, KDR, CCN2, ACSF2, SH3BP5L, ZNF519, ZKSCAN5, RCBTB2,
F2RL2, TRPC4, ZNF23, LMO7, CALB2, ANGPTL4, CHN2, ANPEP, MFAP5, SAMD9L, MIR520B, SYT14, SLC16A2, ZNF565, ATP7B, LINC01089, ID1, FSTL3, TMEM145, TPRG1L, HCG4, PCDHA12, ANAPC10, RRM2, RERG,
PLAC8L1, RGS5, LINC00472, TENT4B, CITED2, PMP22, WTIP, MIR193A, ATP6V0A1, SPP1, ZNF443, HEXIM1, PTCH1, DNAJC3, CEMIP2, WDTC1, RND3, FLJ44124, YOD1, SEMA3E, BTD, CA8, PCDHA5, ZNF546, PLK2,
PLEKHA3, TCF4, ZNF702P, ID2, RPIA, LOC645195, ZNF595, NR0B1, EFEMP1, KIF5C, TFPI, MGAT5B, CASP3, HOXB6, S100A6, MRS2, AOC2, TFRC, LIN28B, TMTC3, MBD5, RFTN2, FERMT2, ACADSB, MIS12,
ATF5, SGF29, LOC100133299, KIAA1191, KLHDC8B, ZNF45, JAG1, GMFB, MIR137, SGK1, S100A10, CLSTN1, RNF170, NCEH1, CAB39L, TMOD2, SERTAD4, ANKRD20A5P, AMOTL2, SEMA3C, DCP2, DNAJC27, ATP10D, KRT8, CORO2B,
ABHD5, THAP2, GBX2, CA5BP1, IGFBP3, GPER1, SAA2, NEMP2, ZNF283, RASSF5, WBP2, PIM2, FJX1, OR7E19P, STK17B, DAGLB, SH3TC2, TUFT1, EID3, TGDS, C3orf52, CLIP3, ID3, SERTAD1, CDKN1B,
CKB, GCLM, RAP1GAP2, IRAK3, CALHM4, GPRC5A, BLVRB, ABCD2, COX8C, RHEBL1, ANKRD10, ANO6, ZNF569, FRMD6, CLU, TXNRD1, DKK1, SCHIP1, GADD45B, GABPB2, POGLUT2, CAMK2N1, SNORD116-20, DOCK4, SNAPC1,
ZNF431, EEIG2, HMOX1, GREB1L, DDX12P, ZNF542P, ZNF235, PRICKLE1, NUF2, TJP2, CDK11B, PLPPR2, MIR492, POLE3

Down-regulated or lower (286):
MEIOC, PPP3CA, HIF1A, PIK3CB, UPP1, NOL9, MICALL1, SLC7A2, PHGDH, TMPRSS11E, GPT2, IQCB1, ARNT, HDDC2, LAMP3, BCKDK, LOC100049716, DIAPH1, MIR155HG, RAB1C, AGBL2, SAMD12, MAFIP, ST3GAL6, ANK2,
SNAP29, REPS2, SGPL1, SLAIN1, STYX, HSD17B6, TUBGCP3, TLCD1, SLC35B2, USP12, RNF157, MRPL17, NIT1, RNF10, NUCLEOLIN, PIGP, CHCHD4, TAF5L, HOXC5, HSD17B12, PKD1P1, GPD2, ABHD11, TNFRSF21, DRAM1,
TAF15, ABR, LINC01116, GPHRB, GYS1, H2BC12, ELMOD1, SAMD15, JDP2, SMPD2, CNTRL, AP1S3, RAP2A, MAP1B, PLPP1, ABRACL, TESK2, CCT6A, CEP19, EIF5A2, TM4SF18, DMAP1, SLC29A2, KIF3B, AAGAB,
RBL2, SPAST, DICER1, PGLS, GALNT1, BCL7A, TMTC4, NOA1, CTC1, TMCO6, YARS1, CRIPT, HDGFL3, APEX1, USF3, SMARCC2, SRP72, R3HDM1, CIZ1, SARS1, IL1R1, NHP2, TMEM184C, CHMP3, DDHD2,
TMEM214, PPIL1, BMPR1A, PSMG3, MVB12A, COPS3, ROCK2, NCOA1, PCGF6, FRA10AC1, GPR160, EDF1, FASN, XPO4, FPGT-TNNI3K, ADA, SNORD15A, HAT1, ZNHIT6, PEX10, OR8G1, SERINC5, SEPTIN11, LRRC28, UBE2M,
CDK6, HIPK3, HMBS, PLPP6, C7orf25, EIF6, DUS1L, USP25, EXTL2, MSMO1, BTBD1, PPIL6, SLC16A9, SLC30A1, SLC16A13, C6orf52, ENAH, SIMC1, FGF1, CYP1B1, SUSD1, KDM2B, ZMAT1, KDM1B, TLCD4,
SLC25A10, YEATS4, SVIP, ELP1, OR8G5, FYCO1, MDM2, CERS5, EFCAB10, DUT, SNORD24, TMEM156, NOL7, TOB2P1, PCK2, SLC6A9, MBNL1, NIPSNAP2, HACL1, CLASP2, ESYT1, STC1, TSPAN31, ARHGEF2, PASD1,
FAM117B, RMND5A, ICMT, FAM114A2, SLC27A2, FERMT1, DSC2, TRIM44, DACT1, LZTFL1, PIGK, CHD1L, TRMT6, PAIP1, PSAT1, MYO5C, NKAP, FAM3C, CTBP1-DT, GNAL, TMBIM4, MEST, CTR9, ITPRIPL2, YAF2,
ULBP1, MBOAT1, UBLCP1, MOB1B, FMNL3, OR1F1, LAMC2, MINDY2, MOV10, CCND2, COPS2, SPECC1L, SPG21, PPP1R2, ARL2, PHF11, PCDHA6, XPNPEP1, SLC35G1, DGAT2, CBS, STK39, SFT2D1, PLSCR3, TRAF1,
PTPN3, ASNS, C19orf53, FERRY3, MGC72080, PCCB, MTHFD2, SMAD1, RPL29, ATXN7L3, WDR45, GSKIP, NDUFB10, YIPF5, GGCX, PLEKHA1, SLC9A7, NARF, SFXN2, FHL1, RPS24, DDIT4, NSMCE1, SNORA70, PLCXD1,
PCP4L1, KIAA0319L, AKAP12, TC2N, SRD5A3, ZNF594, MBNL3, CPM, FDPS, PATJ, NRBP2, YDJC, COIL, H2AC14, HIPK2, ZMAT2, CCNG1, SENP3, JAM2, KDELR3, ATF7, MIRLET7A2, UFSP2, GATM, AP3D1,
LONRF1, SNX12, ZFP69B, BRCA1, KRT34, CDC42EP1, AGO1, SESN2, LEF1, PDK1, SLC7A1

Study: GSE50138
